BC-38-UW37_0.1uM
Homo sapiens, Harmonizome dataset NIBR DRUG-seq U2OS MoA Box Gene Expression Profiles

Dose=0.1uM, Tyrosine, Tyrosine hydroxylase inhibitor targeting TH (Novartis, 6057)

Link: https://pubchem.ncbi.nlm.nih.gov/compound/6057
Set type: drug perturbation
Association: gene-drug perturbation associations by differential expression of gene following drug perturbation
Measurement: gene expression by RNA-seq

Increased expression (1):
- CETP (cholesteryl ester transfer protein)
